Organism: Homo sapiens
Source: Harmonizome dataset LINCS L1000 CMAP CRISPR Knockout Consensus Signatures
Set type: gene perturbation
Association: gene-gene associations by differential expression of gene A following perturbation of gene B
Measurement: gene expression by L1000 assay

Increased expression (250):
SSBP2, BASP1, FGFR3, MAP7, WDR7, NEFH, DMD, ACKR3, HMG20B, CXCL12, MEIS1, NPTX2, NCALD, ABCC4, TMT1A, SCG5, AUTS2, NAV2, DNMT3B, SPEN, MYCN, PPBP, ADM, TSPO, NDRG1,
VAMP1, RTN1, CRISP3, DCLK1, CHEK2, ADCY1, DUSP2, DTX4, THBS1, PLAGL1, ACOT9, SERPINB2, CDKN2C, SLC25A13, HMGN3, EPHB2, ADD3, OCRL, CDC42EP3, IGFBP5, FAM13A, CBX5, CYP1B1, OLFM1, RAP1GAP2,
CROCCP2, NEFM, HMGN5, ZIC1, ZNF395, ADARB1, CAPN3, INA, JARID2, BICC1, QKI, AMMECR1, TUBA4A, LY75, HTATIP2, UNC119B, S100A8, SNAP25, GAPDH, NRCAM, CDH1, STEAP3, COL7A1, SFRP1, MLLT11,
ZFP36L2, CX3CR1, SYNJ1, USP48, GUCY1A1, HIC2, PBLD, CDA, ANPEP, ANP32E, LIN28A, DKFZP586I1420, CTSV, TADA2A, IGSF3, HSPA1A, KIF1B, KCNJ15, SALL1, CADM1, PLSCR3, BCR, SMC1A, PFKL, TRIM29,
KIF20A, ARHGEF9, SERPINE2, ADAMTS1, CHGB, HNRNPA1, SORL1, STMN2, PLCB3, TFPI2, VEGFA, NUDT11, SEPTIN11, RSRP1, BIN1, SYNGR3, TNC, NEAT1, GPM6B, HMGCS2, MAN1A2, FLT3, PNISR, LY6E, G0S2,
FLNA, RBM34, TIMM22, SLC25A46, TTC28, MAST4, TMEM47, COL9A3, MN1, CDK14, COBLL1, PERP, PDE2A, FAM117A, PPM1B, FOXD1, BLNK, ISYNA1, GLUD1, NID2, NTS, KIAA0513, MAP3K5, LPAR1, PUF60,
ATP8A1, SHOX2, L1CAM, HERC2, UBR4, GALNT2, PLA2G2A, SERPINA1, YKT6, TRAF5, MDC1, NOTCH2NLA, MOK, PON2, VOPP1, ADCY9, CAPN2, PAX5, CDKN1C, PDLIM4, SIK1, GLDC, PRODH, H1-10, NANOG,
ASPM, ABCA2, PLEK, PPP1R1A, DEPTOR, VRK2, RAB29, PPIP5K2, INTS1, MAMLD1, FGR, LONP2, FTO, FSCN1, RABGAP1L, ATP10D, APOBEC3G, PGAM1, FST, APOBEC3B, TIMM9, CD200, CACNA2D3, SETBP1, FGB,
TMX4, INTS8, DST, NCOA1, SLC7A7, ANXA6, CCNA2, GAL, TSPYL4, DOP1A, RAD23B, KLF10, CHST1, CPE, BAHCC1, SH3YL1, EPHB6, PCK1, CDC25B, COL9A2, GALNT14, PAIP2B, DNAJB2, EOGT, PHIP,
LPAR2, HBD, RHOB, PLXNB2, ERAP2, ARHGEF18, C1RL, CBX7, DZIP1, DCT, DCAF8, MGLL, DGKZ, INSM1, RCAN1, ENO1, PBX3, SMTN, L1TD1, LBR, NCOR2, PRRG1, ITGA5, NRGN, AHI1

Decreased expression (249):
NFATC3, XIC, JPT1, IFI27, GPNMB, GPRC5A, FABP4, PGC, DKK1, LTB, BAMBI, MGP, DHRS2, CLDND1, CYP4B1, TSPAN8, SPARCL1, MOXD1, TNFSF10, SGCB, MXRA7, SERPINF1, SFTPB, EMP1, CTSB,
PMP22, CASP10, GOLT1B, CCN2, NUP85, CLIC5, IGFBP2, VPS72, SPRY1, GASK1B, EFNA1, CXCR4, HACD3, HNMT, AKAP1, A2M, RAMP1, SFTPD, HS3ST1, S100P, ETV5, ANXA1, SLC6A14, CALCRL, AGR2,
GNAS, EPHX1, TMC5, SERPINB8, ALDH1A1, MRPS7, TIMP2, SFTPA2, CRK, CCL20, TIMP3, GABRP, PEG3, TESC, RGCC, NUPR1, CD99, RNASE1, SRSF1, BMP4, CYB5B, EXOC5, ASPN, ESR1, LAMP3,
CCNB1, RAB11FIP1, CTSH, CFB, COL3A1, LCN2, GSTZ1, NAT1, DNAJB6, CFI, PLAAT3, POSTN, CES1, ACP5, CTSE, MRPL58, UBB, TSPAN1, RETREG1, PRRX1, PPARG, USP7, PHLDA1, LGALS3BP, APOC1,
AMIGO2, TMEM100, SERPINA3, H1-2, CLEC2B, GPD1L, NIP7, VEGFD, YIPF5, FILIP1L, SST, ATP10B, ZNF217, S100A10, CAPG, C1QA, ALDH3A2, PTPRK, MED13, TMEM14B, SLC7A11, JAG1, SFTPC, KCTD20, GLUL,
SCGB1A1, GRB2, CCL18, AKR1C2, EXPH5, RFC2, LGALS3, TBC1D9, CAVIN2, UBE2H, KRT81, AMZ2, HSPE1, BCHE, LYPD1, GNLY, AZGP1, CFAP20, OASL, ADORA2B, NHERF1, ADIRF, RARRES2, AREG, ACSS3,
SOX9, SHB, SERPINA5, EIF5, CTSK, PTRH2, ADAM9, ALDH1A2, MMP11, H2BC12, SCAMP1, MMP7, ZDHHC6, PRDX1, TPD52, MARCO, GDF15, MMP2, CLDN18, TFRC, MXRA5, SLC1A1, ACSL5, CERS2, AQP4,
CHPT1, HPGD, LY96, MYO5C, GCNT3, GTF2I, DCBLD2, SCD, CCDC47, CD1E, MMP16, IFNGR1, RDX, PRPSAP1, ARF4, NFKBIA, RXYLT1, SMURF2, IFRD2, FGFR1, MPDU1, YES1, NME6, PRNP, MME,
CPB2, VAV3, IREB2, MOB4, ISG15, ANXA10, FAM169A, RGS10, MED1, EXT1, KBTBD2, DNASE2, ATP2B1, TLR4, TGFB2, NR1D2, MYBPC1, DIPK1A, FYB1, CIAO2B, CEMIP, RNASET2, DDX10, F3, AKR1C1,
PARVA, DRAM1, LGALS4, AP2B1, OGFOD1, PLAAT4, H2AC25, GSAP, RAG1, GIMAP5, RABGGTB, ACOX1, FHL1, GATC, LYZ, EIF2AK2, ADIPOR2, TNF, TMEM70, ALDH2, HTR3A, TCF12, KLF5, PTGES

Gene set: ITGA3
integrin, alpha 3 (antigen CD49C, alpha 3 subunit of VLA-3 receptor). The protein encoded by this gene belongs to the family of integrins. Integrins are heterodimeric integral membrane proteins composed of an alpha chain and a beta chain, and function as cell surface adhesion molecules. This gene encodes alpha 3 subunit, which undergoes post-translational cleavage in the extracellular domain to yield disulfide-linked light and heavy chains that join with beta 1 subunit to form an integrin that interacts with many extracellular-matrix proteins. Alternatively spliced transcript variants encoding different isoforms have been identified for this gene. [provided by RefSeq, Oct 2008] (NCBI Entrez Gene Database, 3675)
Link: https://ncbi.nlm.nih.gov/gene/3675
